Transcriptomes Mda-Mb-231 Lm2-4175 Lines GSE124380 1
Homo sapiens, Enrichr library RNAseq Automatic GEO Signatures Human

Study: GSE124380
Set type: genes differentially expressed between conditions of a GEO RNA-seq study

Up-regulated or higher (250):
C4B_2, CLIC3, CSNK2A3, PGCKA1, GLUL, GALNT18, SEMA3B, WWC3, CD40, GASK1B, UCP2, PRSS2, ARPC1B, KRT7, VSTM2L, COL1A2, POGLUT3, IFIT1, POMT1, KRT8, ADAMTS15, LEPROT, SH2D4A, SUSD3, ANXA8L1,
DDX60, GBP4, CATSPERT, ANGPTL2, VASN, PARP12, USP9X, TSPOAP1, IGFBP7, TAGLN, MED14, H2AC6, GTF2IP4, SLC44A2, SORCS2, CARD10, TRERF1, PRICKLE1, PLEKHS1, SUMF2, ALDH2, CAV1, HTRA3, SERPINB9, MVB12B,
SLC25A6, H2BC12, ICAM4, CCDC74A, FN1, FAM3C2P, H4C9, APCDD1L, ADAM10, IFI27, RARRES2, NEDD9, TP53I11, ADGRG6, ARNT2, VAMP8, LY6E, DHRSX, ANK1, VWA1, AFAP1L2, GCNT1, COL6A3, S100A4, ENDOD1,
FZD7, SACK1H, TMC6, PLAAT4, LITAF, CNDP2, DAB2IP, LIMK1, TRIM16, JCAD, IFIT2, GFOD3P, MAL2, ZFP36L2, BMPR2, SCARA3, TRIM16L, PLAAT5, CAV2, LRRC61, MELTF, OLFML2A, S100A10, NUP210, THBS1,
UACA, DDR1, ULK2, COL18A1, GSTP1, NQO1, CCDC3, WT1, ALPP, GDF5, PUDP, SOCS6, PBX1, ESRP2, C4BPB, LOX, HHIP, CPOX, CREB3L1, AREG, FOXP4, APOL1, ATP11A, DAAM1, LBH,
HSPA1A, LAMB1, GALNT10, OASL, MATN2, PRPS2, PI16, GPC1, ANXA8, KRT19, NOS3, ANOS1, ENPP1, SORL1, CASK, H2AZ2, ARTN, RAB11FIP1, IL1RAPL1, KCNE4, CFP, DGCR5, ABHD15, RP11-515E23.1, MAMDC2,
CAVIN2, MALT1, RBM47, MYH10, EFEMP1, C6orf132, CX3CL1, SUSD1, ADGRF1, TUB, MORC4, H1-2, KRT18, WNT9A, DEF6, IFNGR2, PON2, ATP9B, FCGRT, PXK, EIF2S3, CAPZA2, ROR1, COCH, LANCL2,
ZNF702P, BMP4, MDGA1, CNKSR3, MXRA8, TRBC1, BMP1, SLAMF7, PPP2R5D, TMSB4X, TRBC2, GLS, H2BC5, FAM3C, SH3KBP1, SYAP1, COL5A1, KLHL4, AP1S2, CLDN2, SERINC2, CALHM2, EDIL3, CXCR4, DDAH2,
RBBP7, DYSF, CLDN4, CD99, GYG2, CDH11, KITLG, CABLES1, PLXND1, OAS2, CEMIP, SPTAN1, CLU, GTF2I, VKORC1L1, EPHX1, SNTA1, CCNA1, ITSN1, AS3MT, MEST, TTC39C, IFIT3, MMP24, RCSD1,
LLGL2, CTSD, PLEKHA7, HS6ST1, PPME1, ZNF114, SHROOM3, NRP2, FECH, UPP1, CST1, AK4, CCBE1, STK38, ME2, FBP1, DSEL, ACTR3C, CYP1B1, SYPL1, PHF19, TNFSF10, STS, SAMD9L, TUBB3

Down-regulated or lower (249):
NAV3, CHRDL1, GPR158, CD70, CHRM3, LPXN, STOX2, DZIP1, ZBTB25, SH2B3, GALNT6, THBD, ELAPOR2, MAGEB2, CHSY1, CRADD, COL13A1, KYNU, TNFAIP3, SLC16A7, GUCY1B1, EPB41L4A, IL13RA2, PARM1, CFH,
ADGRG1, IGSF9B, DNER, P3H4, SPOCD1, SERPINB2, CXCL8, RORB, EFL1, CACNA2D4, IRAK3, DUXAP9, PCBP3, IL1A, PHACTR1, AKAP12, SYNE1, CELF2, AMPH, TUBB4A, CSF3, PTPN22, TCEAL8, HECW2, SHH,
PTN, PDLIM3, SCN5A, ROBO3, QPCT, PPP4R4, CELSR1, NBEAP3, SLC4A7, DRGX, EMP2, POU2F2, PITPNC1, C1QTNF1, RAB13, AFF3, CREB5, COL6A2, WASF3, KCNAB2, METRNL, TENM1, BHLHE41, PTPRN2, SHISAL1,
PLA2G4A, KRT81, CXCL3, IGSF1, MT1X, NMNAT2, IL11, TNFRSF10D, LAMC2, FKBP10, ISM1, SLC13A4, ENG, AP3S2, STC1, ZC3H12A, OLFML1, TMEM132A, LDOC1, DUSP5, VAV1, SRGAP1, ASB1, SHROOM2, SIRPB1,
ROBO1, SLC37A2, ROBO4, TTC23, ITPR1, ADGRD1, DGKG, CADM1, PID1, DLG4, ZNF774, CDR1, GPR153, MBNL3, ATG16L2, MGLL, SPOCK1, MFAP3L, IL6, IGF1R, HMGA2, INSYN2B, SAMD12, GALNT16, SPARC,
LIF, PPP2R2C, EYA4, ITGB2, CLMP, C3, DOCK10, PLCB1, TIE1, PRRX1, SERPINE2, SEL1L3, SYT16, FBLN1, LCP1, RP11-299H22.3, SCAMP5, ABHD2, KCNS3, VCAM1, PTGS2, OTUB2, SRGN, FBXL7, WIPI1,
PAG1, IL1B, WDR72, AKAP13, DMKN, G0S2, MMP1, ANO3, SASH1, NKX1-2, NEDD4, WNT5A, RORA, ACP7, CSGALNACT2, KBTBD8, S1PR3, HTR2C, EREG, NALF1, FAM133A, FZD8, LRP1, CXCL1, MYO1D,
SLC44A5, SPRY4, VEGFA, PLCH2, SYTL3, IL18, BCAR3, TNC, SH3BGRL2, PARP8, PDGFA, SLC16A2, ANK2, MCC, PRSS12, PHGDH, PI15, PPM1E, SLC67A1-AS, TGFBR2, HMGN5, PKIA, WDR17, CASP4, TFAP2C,
CSF2, TMEM156, MOCS1, B4GALNT1, APBB1IP, SH3BP5, SELENOS, GALNT9, ZNF592, PIK3CD, MUC15, FGF13, NELL2, LRRC8B, SLCO4A1, CTB-186H2.2, KCNQ3, RPS6KA2, DCLK1, BLM, AR, IGFN1, PTGES, KCNK1, MEF2A,
MSI2, FHL1, RAP1GAP2, ADARB1, FBLN5, ZNF521, COXFA4L3, ARPIN, BEX2, CEBPB, CORO2B, PTPRS, LAT2, SLC16A6, BOC, PRKCH, PDE8A, COL1A1, TCEAL9, ENPP4, NGRN, RASEF, HDDC3, EML1
